Organism: Mus musculus
Source: PTMsigDB
Category: sites that change under a treatment, curated by PhosphoSitePlus

Proteins with sites that go up (10):
- Arhgef2 (Rho/Rac guanine nucleotide exchange factor 2): S885 up; PMID 19667072, 24270516, 26804993
- Creb1 (cAMP responsive element binding protein 1): S133 up; PMID 23447535, 17157277, 11912190, 10722651, 23826796, 22375002 and 3 more
- Mapk3 (mitogen-activated protein kinase 3): T203 up; Y205 up; PMID 17157277, 11912190
- Gabrb3 (GABRB3, gamma-aminobutyric acid type A receptor subunit beta 3): S432 up; S433 up; PMID 16854455, 10978327
- Stk11 (serine/threonine kinase 11): S431 up; PMID 11297520, 12234250, 18854318, 17482549, 25704817
- Bad (BCL2-associated agonist of cell death): S155 up; PMID 16403219, 10880354
- Gria1 (glutamate receptor, ionotropic, AMPA1 (alpha 1)): S863 up; PMID 18045915, 17157277, 10844017, 26146087
- Plin1 (perilipin 1): S492 up; S517 up; PMID 17114792, 23405163
- Rap1gap (Rap1 GTPase-activating protein): S499 up; PMID 19218462, 26804993
- Mapk1 (mitogen-activated protein kinase 1): T183 up; Y185 up; PMID 17157277, 11912190

Signature: FORSKOLIN
